Organism: Homo sapiens
Source: BioGRID ORCS
Library: Human Kinase Domain-Focused CRISPR Knockout Library (CRISPRn, knockout, Cas9)
Format: Pool, negative selection
Genes scored: 479
Analysis: Log2 Fold Change (L2FC)
Hit criterion: Score.1 (CRISPR Score (CS)) < -1.5
Study: Tarumoto Y (2018), PMID 29526696

Hits (28):
- AURKB (aurora kinase B): CRISPR Score (CS) -6.17
- CDK9 (cyclin dependent kinase 9): CRISPR Score (CS) -5.24
- TTK (TTK protein kinase): CRISPR Score (CS) -5.14
- CDK1 (cyclin dependent kinase 1): CRISPR Score (CS) -5.09
- CHEK1 (checkpoint kinase 1): CRISPR Score (CS) -4.88
- MTOR (mechanistic target of rapamycin kinase): CRISPR Score (CS) -4.79
- CDK7 (cyclin dependent kinase 7): CRISPR Score (CS) -4.79
- PLK1 (polo like kinase 1): CRISPR Score (CS) -4.08
- PRP4K (pre-mRNA processing factor kinase PRP4K): CRISPR Score (CS) -4.05
- TRRAP (transformation/transcription domain associated protein): CRISPR Score (CS) -3.74
- CDK12 (cyclin dependent kinase 12): CRISPR Score (CS) -3.69
- AURKA (aurora kinase A): CRISPR Score (CS) -3.61
- PKMYT1 (protein kinase, membrane associated tyrosine/threonine 1): CRISPR Score (CS) -3.46
- CDC7 (cell division cycle 7): CRISPR Score (CS) -3.44
- RIOK1 (RIO kinase 1): CRISPR Score (CS) -3.44
- ATR (ATR checkpoint kinase): CRISPR Score (CS) -3.19
- CIT (citron rho-interacting serine/threonine kinase): CRISPR Score (CS) -3
- RIOK2 (RIO kinase 2): CRISPR Score (CS) -2.88
- BUB1B (BUB1 mitotic checkpoint serine/threonine kinase B): CRISPR Score (CS) -2.73
- PLK4 (polo like kinase 4): CRISPR Score (CS) -2.69
- PTK2 (protein tyrosine kinase 2): CRISPR Score (CS) -2.64
- TRPM7 (transient receptor potential cation channel subfamily M member 7): CRISPR Score (CS) -2.06
- ILK (integrin linked kinase): CRISPR Score (CS) -1.92
- WEE1 (WEE1 G2 checkpoint kinase): CRISPR Score (CS) -1.91
- PKN2 (protein kinase N2): CRISPR Score (CS) -1.78
- CDK11A (cyclin dependent kinase 11A): CRISPR Score (CS) -1.65
- CDK11B (cyclin dependent kinase 11B): CRISPR Score (CS) -1.6
- PIK3R4 (phosphoinositide-3-kinase regulatory subunit 4): CRISPR Score (CS) -1.59

Screen: Cell-essential genes from a targeted transcription factor screen in SNU-449
this is not a genome-wide screen; the authors screened a targeted kinase domain library in AML versus non-AML cells
Cells: SNU-449 (Hepatoma Cell Line)
Setup: Timecourse, 12 Doublings
Phenotype: cell proliferation
